Set: CPC006 SW620 6H-BRD-A81541225-10.0
Species: Homo sapiens
Database: Enrichr library LINCS L1000 Chem Pert
Set type: genes differentially expressed after treatment with a drug or compound
Resource: https://clue.io/

Up-regulated or higher (153):
ACSBG1 ACTG1 ADCY2 ADH5 ADRA2A AGK AKR1B1 ALG8 ALOX5AP AMACR AMDHD2 ANKRA2 AP2S1 APEH APMAP AQP1 ARPC2 ASAP2 ASRGL1 ASXL2 ATG9A ATP2B1 ATP2C1 ATP8A1 ATXN2L
B9D2 BAHCC1 BAP1 BBS4 BCLAF1 BEX4 BHLHE40 BLVRB BNIP3 C10orf95 C11orf71 C1QA C1QB C5 CA14 CACNG4 CACNG5 CAPZA2 CARMIL1 CASP5 CCDC106 CCHCR1 CCL17 CCL25 CCR9
CD44 CDC14B CDC40 CDH3 CENPS CEP72 CEP76 CHD8 CLDN14 CLN8 COL4A3 COLQ CPD CREB3L1 CTBP2 CTF1 CYLD DCAF10 DICER1 DKK3 DNAI2 DNASE1L1 EDA EGOT EHD2
ENPP1 EPS8L1 EXOG FAIM FAM149B1 FBXL12 FBXO9 FGF5 FRMPD1 FRY GPC1 GPR107 GRID2 GYS1 GZMA HBB HCFC2 HEBP1 HEMK1 HLA-DRA HLF HLTF HMOX1 HNRNPA3 HNRNPAB
HOMER2 HSD17B11 ICOS IL22RA1 JPT2 LAP3 LRRC14 MAIP1 MARK1 MNAT1 MPZL1 NALF1 NPRL2 OR2B2 OXA1L PCDH7 PHKA1 PNMA2 PTPN22 SARDH SASH3 SH3BP5 SLC27A3 SLC5A6 STX1A
TAF4 TCERG1 TM4SF1 TMEM230 UBQLN2 UGGT1 URI1 UTP14A VAPB ZKSCAN5 ZNF148 ZNF329 ZNF783 ZNF787 ZNF79 ZNF839 ZNHIT2 ZNHIT3 ZNHIT6 ZNRF4 ZP2 ZRSR2 ZSCAN12 ZSCAN16 ZWILCH
ZWINT ZYX ZZEF1

Down-regulated or lower (61):
CACNB1, DDX27, TMEM258, HROB, CCDC92, HOXB8, HCG4B, ITPK1, CLOCK, MAPK13, PTPRCAP, CLASP2, IMPG1, MCOLN1, GNAT1, EML3, NTRK2, ZNF586, EGFR, SPICE1, CENPC, ANPEP, GABRA6, GNA11, DLK2,
KIF14, GAP43, MELK, STAT5B, GLT8D1, FRMD4A, CRB1, SGF29, AMZ2, DSN1, GJB5, CHEK2, IGHM, EHD2, C6orf62, DNPH1, TIMM17B, IGF1R, WDR26, DNAJB1, DENR, GPAA1, ADAMTS2, ITGB4, DAXX,
KIF3C, HFE, HSPH1, COPB2, EED, ST3GAL5, PSMD10, EDNRA, KIF3B, CYP1A1, ICAM1
